Organism: Homo sapiens
Source: Enrichr library LINCS L1000 Chem Pert
Set type: genes differentially expressed after treatment with a drug or compound
Resource: https://clue.io/

Up-regulated or higher (45):
- ADGRG2 (adhesion G protein-coupled receptor G2)
- ADH1B (alcohol dehydrogenase 1B (class I), beta polypeptide)
- BEX1 (brain expressed X-linked 1)
- CBR3 (carbonyl reductase 3)
- CCNG2 (cyclin G2)
- CD93 (CD93 molecule)
- CHN2 (chimerin 2)
- CHRDL1 (chordin like 1)
- CLU (clusterin)
- CST3 (cystatin C)
- F13A1 (coagulation factor XIII A chain)
- FADS1 (fatty acid desaturase 1)
- FADS2 (fatty acid desaturase 2)
- FYB1 (FYN binding protein 1)
- GPX3 (glutathione peroxidase 3)
- GSN (gelsolin)
- HAL (histidine ammonia-lyase)
- HMGCS1 (3-hydroxy-3-methylglutaryl-CoA synthase 1)
- IKZF1 (IKAROS family zinc finger 1)
- INSIG1 (insulin induced gene 1)
- IRS2 (insulin receptor substrate 2)
- LMO2 (LIM domain only 2)
- MANSC1 (MANSC domain containing 1)
- MFAP5 (microfibril associated protein 5)
- MINDY1 (MINDY lysine 48 deubiquitinase 1)
- MSMO1 (methylsterol monooxygenase 1)
- NFIB (nuclear factor I B)
- NUPR1 (nuclear protein 1, transcriptional regulator)
- PIK3C2B (phosphatidylinositol-4-phosphate 3-kinase catalytic subunit type 2 beta)
- PLAAT4 (phospholipase A and acyltransferase 4)
- PLCB1 (phospholipase C beta 1)
- PLSCR4 (phospholipid scramblase 4)
- PRAF2 (PRA1 domain family member 2)
- PSPH (phosphoserine phosphatase)
- PTGDS (prostaglandin D2 synthase)
- PTPRC (protein tyrosine phosphatase receptor type C)
- RPS11 (ribosomal protein S11)
- SERPINF1 (serpin family F member 1)
- SULF1 (sulfatase 1)
- TFPI (tissue factor pathway inhibitor)
- TMT1A (thiol methyltransferase 1A)
- TOB1 (transducer of ERBB2, 1)
- TRIB2 (tribbles pseudokinase 2)
- TSC22D3 (TSC22 domain family member 3)
- XIST (X inactive specific transcript)

Down-regulated or lower (39):
AOC1, IL1B, SOX9, CXCL1, NRIP1, EIF1AY, PFKFB3, TFPI2, ELANE, FOSL1, KLF10, CEACAM6, COL6A1, SERPINE1, SERPINB2, COL5A1, IGKC, LCN2, PDGFA, COL1A2, CXCL3, KLK11, CD24, IER3, CCL20,
TARBP1, LAPTM4B, KDM5D, KLK10, LGR5, SMAD7, SPP1, YBX3, TGFBI, WFDC2, SLC16A3, DDX3Y, CXCL8, ADGRE5

Gene set: LJP006 MCF10A 3H-nintedanib-10
